Organism: Homo sapiens
Source: Harmonizome dataset PerturbAtlas Signatures of Differentially Expressed Genes for Gene Perturbations
Set type: gene perturbation
Association: gene-gene perturbation associations by differential expression of gene A following perturbation of gene B
Measurement: gene expression by RNA-seq

Increased expression (100):
- CCDC78 (coiled-coil domain containing 78)
- IMPDH2 (inosine monophosphate dehydrogenase 2)
- TCP11L1 (t-complex 11 like 1)
- CIRBP (cold inducible RNA binding protein)
- NOXO1 (NADPH oxidase organizer 1)
- MROH1 (maestro heat like repeat family member 1)
- ERCC1 (ERCC excision repair 1, endonuclease non-catalytic subunit)
- H4C9 (H4 clustered histone 9)
- TCP1 (t-complex 1)
- INTS11 (integrator complex subunit 11)
- MST1 (macrophage stimulating 1)
- SFT2D3 (SFT2 domain containing 3)
- SPSB3 (splA/ryanodine receptor domain and SOCS box containing 3)
- MAMDC4 (MAM domain containing 4)
- MFSD11 (major facilitator superfamily domain containing 11)
- ACADVL (acyl-CoA dehydrogenase very long chain)
- GRIN1 (glutamate ionotropic receptor NMDA type subunit 1)
- PCCB (propionyl-CoA carboxylase subunit beta)
- CLN5 (CLN5 lysosomal BMP synthase)
- EIF2AK2 (eukaryotic translation initiation factor 2 alpha kinase 2)
- CNNM2 (cyclin and CBS domain divalent metal cation transport mediator 2)
- RNF24 (ring finger protein 24)
- METRN (meteorin, glial cell differentiation regulator)
- SARM1 (sterile alpha and TIR motif containing 1)
- FN1 (fibronectin 1)
- MICAL1 (microtubule associated monooxygenase, calponin and LIM domain containing 1)
- SEMA4D (semaphorin 4D)
- PLCH2 (phospholipase C eta 2)
- SLC46A1 (solute carrier family 46 member 1)
- DARS2 (aspartyl-tRNA synthetase 2, mitochondrial)
- CD151 (CD151 molecule (Raph blood group))
- SPTAN1 (spectrin alpha, non-erythrocytic 1)
- TMED1 (transmembrane p24 trafficking protein 1)
- SLC7A10 (solute carrier family 7 member 10)
- CENPP (centromere protein P)
- NIT2 (nitrilase family member 2)
- CREB3L4 (cAMP responsive element binding protein 3 like 4)
- SWI5 (SWI5 homologous recombination repair protein)
- MRNIP (MRN complex interacting protein)
- USP20 (ubiquitin specific peptidase 20)
- DXO (decapping exoribonuclease)
- WDR24 (WD repeat domain 24)
- SRRM2 (serine/arginine repetitive matrix 2)
- DCAF1 (DDB1 and CUL4 associated factor 1)
- STX17 (syntaxin 17)
- SLC7A6OS (solute carrier family 7 member 6 opposite strand)
- CIDEB (cell death inducing DFFA like effector b)
- NPB (neuropeptide B)
- ASIC3 (acid sensing ion channel subunit 3)
- EML5 (EMAP like 5)
- PTOV1 (PTOV1 extended AT-hook containing adaptor protein)
- NOC2L (NOC2 like nucleolar associated transcriptional repressor)
- CALHM2 (calcium homeostasis modulator family member 2)
- TNFAIP1 (TNF alpha induced protein 1)
- MYO19 (myosin XIX)
- SPNS2 (SPNS lysolipid transporter 2, sphingosine-1-phosphate)
- SEMA4G (semaphorin 4G)
- TSSK2 (testis specific serine kinase 2)
- CDIP1 (cell death inducing p53 target 1)
- RABL6 (RAB, member RAS oncogene family like 6)
- SURF4 (surfeit 4)
- RYR3 (ryanodine receptor 3)
- CFAP119 (cilia and flagella associated protein 119)
- VPS9D1 (VPS9 domain containing 1)
- DENND4C (DENN domain containing 4C)
- YRDC (yrdC N6-threonylcarbamoyltransferase domain containing)
- CDT1 (chromatin licensing and DNA replication factor 1)
- SRRT (serrate, RNA effector molecule)
- ZNF839 (zinc finger protein 839)
- ARHGAP45 (Rho GTPase activating protein 45)
- GGCX (gamma-glutamyl carboxylase)
- GLIS2 (GLIS family zinc finger 2)
- CORO1B (coronin 1B)
- TEDC2 (tubulin epsilon and delta complex 2)
- BBLN (bublin coiled coil protein)
- UBXN6 (UBX domain protein 6)
- PHYKPL (5-phosphohydroxy-L-lysine phospho-lyase)
- CPLX2 (complexin 2)
- NAV1 (neuron navigator 1)
- ZNF593OS (ZNF593 opposite strand)
- ANAPC11 (anaphase promoting complex subunit 11)
- BRD3 (bromodomain containing 3)
- SZT2 (SZT2 subunit of KICSTOR complex)
- PLLP (plasmolipin)
- LRTOMT (leucine rich transmembrane and O-methyltransferase domain containing)
- SLC25A25 (solute carrier family 25 member 25)
- KAT5 (lysine acetyltransferase 5)
- CYB561D2 (cytochrome b561 family member D2)
- CALR (calreticulin)
- ILK (integrin linked kinase)
- ZBTB17 (zinc finger and BTB domain containing 17)
- E4F1 (E4F transcription factor 1)
- ASB6 (ankyrin repeat and SOCS box containing 6)
- ARL10 (ARF like GTPase 10)
- IFT20 (intraflagellar transport 20)
- IDH3B (isocitrate dehydrogenase (NAD(+)) 3 non-catalytic subunit beta)
- SNAP47 (synaptosome associated protein 47)
- EEF2KMT (eukaryotic elongation factor 2 lysine methyltransferase)
- CIMIP2A (ciliary microtubule inner protein 2A)
- DENND2B (DENN domain containing 2B)

Decreased expression (100):
- CCDC152 (coiled-coil domain containing 152)
- H1-0 (H1.0 linker histone)
- NECAB1 (N-terminal EF-hand calcium binding protein 1)
- UFSP2 (UFM1 specific peptidase 2)
- TBPL1 (TATA-box binding protein like 1)
- TSR1 (TSR1 ribosome maturation factor)
- CIBAR1 (CBY1 interacting BAR domain containing 1)
- LOC122455342 (testis-specific serine/proline-rich protein)
- MRPS18C (mitochondrial ribosomal protein S18C)
- TAF9B (TATA-box binding protein associated factor 9b)
- CEACAM1 (CEA cell adhesion molecule 1)
- JMJD4 (jumonji domain containing 4)
- PPIL2 (peptidylprolyl isomerase like 2)
- ZFP36L2 (ZFP36 like 2 zinc finger CCCH-type)
- DIMT1 (DIM1 rRNA methyltransferase and ribosome maturation factor)
- SLC19A1 (solute carrier family 19 member 1)
- VPS37A (VPS37A subunit of ESCRT-I)
- HEXIM1 (HEXIM P-TEFb complex subunit 1)
- LDLRAD2 (low density lipoprotein receptor class A domain containing 2)
- RTRAF (RNA transcription, translation and transport factor)
- CHM (CHM Rab escort protein)
- BRD7 (bromodomain containing 7)
- UFD1 (ubiquitin recognition factor in ER associated degradation 1)
- RGS17 (regulator of G protein signaling 17)
- TEX9 (testis expressed 9)
- KBTBD7 (kelch repeat and BTB domain containing 7)
- EML2 (EMAP like 2)
- RNF169 (ring finger protein 169)
- MARCHF7 (membrane associated ring-CH-type finger 7)
- GPR39 (G protein-coupled receptor 39)
- SLC5A2 (solute carrier family 5 member 2)
- PHC3 (polyhomeotic homolog 3)
- FMNL3 (formin like 3)
- BID (BH3 interacting domain death agonist)
- CABP7 (calcium binding protein 7)
- NCAPG (non-SMC condensin I complex subunit G)
- PSMF1 (proteasome inhibitor subunit 1)
- FSIP2 (fibrous sheath interacting protein 2)
- SPATA1 (spermatogenesis associated 1)
- PRSS23 (serine protease 23)
- TRIM52 (tripartite motif containing 52)
- PCGF3 (polycomb group ring finger 3)
- RASA1 (RAS p21 protein activator 1)
- SLC4A4 (solute carrier family 4 member 4)
- COG5 (component of oligomeric golgi complex 5)
- PHKG1 (phosphorylase kinase catalytic subunit gamma 1)
- TSPAN11 (tetraspanin 11)
- HIF1A (hypoxia inducible factor 1 subunit alpha)
- USP45 (ubiquitin specific peptidase 45)
- TSHZ2 (teashirt zinc finger homeobox 2)
- GYG1 (glycogenin 1)
- PPP1R12B (protein phosphatase 1 regulatory subunit 12B)
- LMNTD2 (lamin tail domain containing 2)
- ADGRG2 (adhesion G protein-coupled receptor G2)
- FCHSD1 (FCH and double SH3 domains 1)
- SBF2 (SET binding factor 2)
- DDTL (D-dopachrome tautomerase like)
- DNAH10 (dynein axonemal heavy chain 10)
- COX20 (cytochrome c oxidase assembly factor COX20)
- ABI2 (abl interactor 2)
- RINT1 (RAD50 interactor 1)
- ETFBKMT (electron transfer flavoprotein subunit beta lysine methyltransferase)
- CCNH (cyclin H)
- ELP2 (elongator acetyltransferase complex subunit 2)
- C22orf23 (chromosome 22 open reading frame 23)
- RBBP4 (RB binding protein 4, chromatin remodeling factor)
- H1-4 (H1.4 linker histone, cluster member)
- B9D1 (B9 domain containing 1)
- MTRF1L (mitochondrial translation release factor 1 like)
- SPAG4 (sperm associated antigen 4)
- DNAH11 (dynein axonemal heavy chain 11)
- RAPH1 (Ras association (RalGDS/AF-6) and pleckstrin homology domains 1)
- B3GNT5 (UDP-GlcNAc:betaGal beta-1,3-N-acetylglucosaminyltransferase 5)
- MTERF4 (mitochondrial transcription termination factor 4)
- ZNF575 (zinc finger protein 575)
- TSC22D3 (TSC22 domain family member 3)
- PITPNA (phosphatidylinositol transfer protein alpha)
- LRRC75A (leucine rich repeat containing 75A)
- CDC42SE1 (CDC42 small effector 1)
- ATM (ATM serine/threonine kinase)
- ZNF710 (zinc finger protein 710)
- HDGFL3 (HDGF like 3)
- GCC2 (GRIP and coiled-coil domain containing 2)
- SPRYD4 (SPRY domain containing 4)
- TFIP11 (tuftelin interacting protein 11)
- RSPH14 (radial spoke head 14 homolog)
- CCDC159 (coiled-coil domain containing 159)
- UTP23 (UTP23 small subunit processome component)
- C22orf15 (chromosome 22 open reading frame 15)
- ACTMAP (actin maturation protease)
- FOXH1 (forkhead box H1)
- FIRRM (FIGNL1 interacting regulator of recombination and mitosis)
- KMT2E (lysine methyltransferase 2E (inactive))
- COL6A2 (collagen type VI alpha 2 chain)
- CEMIP (cell migration inducing hyaluronidase 1)
- ASPHD2 (aspartate beta-hydroxylase domain containing 2)
- RHOQ (ras homolog family member Q)
- FBXO22 (F-box protein 22)
- BNIP3L (BCL2 interacting protein 3 like)
- NFATC3 (nuclear factor of activated T cells 3)

Set: Perturb_7291_KI_KMT2C_SRP108473
KI perturbation targeting KMT2C in HEK293T cell line (Study accession: SRP108473) (PerturbAtlas)
